Gene set: deptropine-5118
Species: Homo sapiens
Database: Harmonizome dataset CMAP Signatures of Differentially Expressed Genes for Small Molecules
Set type: small molecule perturbation
Association: gene-small molecule associations by differential expression of gene following small molecule perturbation
Measurement: gene expression by microarray

Increased expression (99):
SNAP25, ZFP36L2, MIIP, DNAJB9, CEBPB, ACRV1, HDAC9, CATR1, SDF2L1, ZNF235, SLA, AMIGO2, ACSBG1, APBA3, SLC4A3, DDIT4, PTX3, NEUROG2, TFIP11, WIPI1, FGF2, PLEKHG6, CCNO, RUBCNL, CA5B,
CHAC1, ABL2, C4BPA, PTGS2, SAMD4A, TGFB2, INHBA, CXCL8, SAA3P, MAPK8IP3, CLSTN3, ZSCAN2, SORBS1, ADAM22, DENND3, LDLR, GLI2, SVIL, MAF, RUSC2, BIRC3, SARM1, SIGLEC8, RGS10, EPB41,
IGLJ3, ARTN, KIDINS220, NEUROD4, DDIT3, FGFR2, SERHL2, CYSLTR1, SFTPB, ETS1, BLTP1, CCKAR, ZNF768, RPL10L, SLC7A11, ABCB6, FUT3, TOM1, LAT2, HERPUD1, STC2, ASNS, CXCL3, ERO1B, KANSL1L,
PTPRR, BTF3P11, TRMT1, CHRNA3, IRF4, BRINP2, CACNG1, TK2, RIN3, C1orf54, DNAJC3, IL1RN, ENTPD7, RBM12B, IL6, CLUHP3, KCNV1, LPL, CLDN1, CREB3L1, LENEP, RASA3, ATP6AP2, TRIB3

Decreased expression (99):
ACAD8 ADCY6 AEN ANKFY1 ANKRD36B ARB2A ARHGEF26 ASPSCR1 ATAD5 ATP7B B4GALNT1 BOLA1 C1R CATSPERZ CBX7 CDC7 CHCHD7 CHST10 CLEC16A CLK1 CSGALNACT1 CWF19L1 DCAF4 DDX31 DENND5B
DHRS11 DNAJC22 DNMBP EPM2AIP1 ETV4 F2R F8 FBXL15 FLRT3 GAREM1 GIT1 H1-0 HAS2 IL11RA INPP5B ITGB2 JCAD KDM5C KIAA1549L KLHL27 LBR LIN7B LMNB1 LOC390998 LRRC37A3
LZTR1 MANBA MAP3K6 MAST3 MED24 MGC12488 MICALL2 NOD1 NRSN2 ORC1 OSR2 P3H4 PAIP2B PAK6 PALMD PARP3 PIGZ PLEKHO1 PRKCD PRKG2 PSRC1 RPL23AP32 RRN3 SALL2 SEC61A2
SLITRK5 SMARCD3 STEEP1 TBL3 TBX19 TMA16 TMEM209 TRIM66 TRIM9 TRPS1 TTC31 UGT8 USP27X WDR37 WDR4 WDR76 WNT7A YIPF1 ZBTB6 ZNF107 ZNF365 ZNF675 ZNF702P ZNF767P
